Organism: Homo sapiens
Source: CM4AI KOLF21J CRISPRi Gene Perturbation Atlas, Harmonizome

Up-regulated genes (235):
ABCA8, ABTB1, ACADL, ACKR5, ACTR3C, ADAM28, ADIG, ADRB2, AGGF1, AIPL1, AKAIN1, ALDH1A3, ALDH3A1, ALK, ALX3, AMDHD1, ANGPTL7, ANKFN1, ANXA2R, APOL6, ASAH2, ASGR2, AVP, BAHD1, BHLHA9,
C19orf67, C1orf115, C2CD4D, C9orf152, CCDC110, CCDC190, CCL25, CCL27, CD109, CD19, CD53, CD6, CD8A, CDH17, CDRT15L2, CFAP126, CHRDL2, CHST5, CIMIP7, CLCA4, CLDN16, CLEC6A, CLHC1, CLIP2, CLVS1,
CMTM5, CSGALNACT1, CWF19L2, CYP26C1, CYP2C19, DAO, DGAT2L6, DHX57, DNAAF9, DNALI1, DNASE2B, DRC1, DSG1, DVL1, EBF3, EIF4G3, ELAPOR1, EPPIN, ERBB4, ERFE, ETV6, FAM229A, FAM240C, FAM3D, FAR1,
FCN3, FGD3, FKBP5, FOXN4, GATA3, GBX2, GJB5, GLT1D1, GOLGA8N, GP2, GPR18, GPRASP3, GREP1, H2BC17, H2BK1, HBZ, HHLA2, HOGA1, HRCT1, HSPA4, HUS1B, ICAM4, IGIP, IL12RB1, IL13,
IL17B, IL27, INO80D, IRX4, JRKL, KCNJ3, KLHL10, LAMB4, LBP, LHFPL3, LHX1, LMNTD1, LRRC10B, LY6H, LY6K, MAGEA6, MAP6, MAPK8IP2, MBOAT4, MC5R, MEOX2, MEP1B, MIOS, MLF2, MLIP,
MRPL57, MUC5B, MYBPHL, MYEOV, MYL10, MYOM3, NACA2, NAT16, NBPF10, NBPF20, NHLRC4, NRG2, NRGN, NTRK2, NUBPL, NXPH4, ODAPH, OLFM4, OR10A2, OR52P1, OTOP2, PAGE2, PAX2, PAX6, PCDHA2,
PCDHA3, PCDHAC1, PCDHGA11, PCDHGA5, PGM3, PHLDB2, PILRA, PKNOX2, PLEKHG7, PNPLA1, POU3F4, PRSS38, RASA4, RASSF2, RHAG, RRH, RRM2, SAA4, SCN10A, SDHAF2, SEC11C, SEMG1, SIDT1, SIRPB2, SLC11A2,
SLC16A8, SLC28A2, SLC2A5, SLC3A1, SLC46A2, SOWAHB, SOX18, SPACA5, SPHKAP, SPINK14, ST3GAL2, ST8SIA4, STMN4, STOML3, SULT2A1, SYCP2, SYF2, TAF2, TAS2R5, TBC1D28, TCF21, TEKT5, TENM3, TGFBR3L, TGM1,
TIGD3, TIPE2, TMEM151A, TMEM225B, TMEM229A, TMEM238L, TMEM89, TMIGD1, TNFRSF13B, TNNT2, TOMM20L, TOPAZ1, TP63, TPH1, TPTE, TRIM29, TRIR, TRPA1, TSPAN11, TSSK6, TTPA, TTR, TUBGCP4, UBE2U, USH1G,
UVRAG, VAV1, VWA2, XPC, ZC3H11D, ZC3H12D, ZNF10, ZNF664, ZNF703, ZNF8

Silenced gene: METTL21A
